Organism: Homo sapiens
Source: Harmonizome dataset Tahoe Therapeutics Tahoe 100M Perturbation Atlas
Set type: drug perturbation
Association: gene-drug perturbation associations by differential expression of gene following drug perturbation
Measurement: gene expression by RNA-seq

Increased expression (100):
- PLOD2 (procollagen-lysine,2-oxoglutarate 5-dioxygenase 2)
- TRIO (trio Rho guanine nucleotide exchange factor)
- FNDC3B (fibronectin type III domain containing 3B)
- MYH9 (myosin heavy chain 9)
- NAV2 (neuron navigator 2)
- NALF1 (NALCN channel auxiliary factor 1)
- PALM2AKAP2 (PALM2 and AKAP2 fusion)
- GBE1 (1,4-alpha-glucan branching enzyme 1)
- FN1 (fibronectin 1)
- COL5A1 (collagen type V alpha 1 chain)
- DST (dystonin)
- ABCA1 (ATP binding cassette subfamily A member 1)
- FLNB (filamin B)
- CD44 (CD44 molecule (IN blood group))
- DCBLD2 (discoidin, CUB and LCCL domain containing 2)
- AHNAK (AHNAK nucleoprotein)
- ADARB1 (adenosine deaminase RNA specific B1)
- ASPH (aspartate beta-hydroxylase)
- EGFR (epidermal growth factor receptor)
- KLF7 (KLF transcription factor 7)
- GALNT18 (polypeptide N-acetylgalactosaminyltransferase 18)
- HIVEP2 (HIVEP zinc finger 2)
- PRELID2 (PRELI domain containing 2)
- ASAP1 (ArfGAP with SH3 domain, ankyrin repeat and PH domain 1)
- ERBIN (erbb2 interacting protein)
- ETS1 (ETS proto-oncogene 1, transcription factor)
- ELL2 (elongation factor for RNA polymerase II 2)
- SMAD3 (SMAD family member 3)
- DTNA (dystrobrevin alpha)
- SDK1 (sidekick cell adhesion molecule 1)
- OSMR (oncostatin M receptor)
- RBMS3 (RNA binding motif single stranded interacting protein 3)
- DYNC1H1 (dynein cytoplasmic 1 heavy chain 1)
- LPP (LIM domain containing preferred translocation partner in lipoma)
- ATXN1 (ataxin 1)
- SEPTIN9 (septin 9)
- PHLDB2 (pleckstrin homology like domain family B member 2)
- TEAD1 (TEA domain transcription factor 1)
- RUNX1 (RUNX family transcription factor 1)
- RAI14 (retinoic acid induced 14)
- FARP1 (FERM, ARH/RhoGEF and pleckstrin domain protein 1)
- NAV1 (neuron navigator 1)
- SMYD3 (SET and MYND domain containing 3)
- ANO6 (anoctamin 6)
- RAD51B (RAD51 paralog B)
- PHACTR1 (phosphatase and actin regulator 1)
- IGFBP3 (insulin like growth factor binding protein 3)
- SMURF2 (SMAD specific E3 ubiquitin protein ligase 2)
- ANKRD36 (ankyrin repeat domain 36)
- SAMD4A (sterile alpha motif domain containing 4A)
- LAMC1 (laminin subunit gamma 1)
- FAM219A (family with sequence similarity 219 member A)
- FLNA (filamin A)
- FHIT (fragile histidine triad diadenosine triphosphatase)
- FRMD6 (FERM domain containing 6)
- PCLO (piccolo presynaptic cytomatrix protein)
- DOCK5 (dedicator of cytokinesis 5)
- PICALM (phosphatidylinositol binding clathrin assembly protein)
- IQCJ-SCHIP1 (IQCJ-SCHIP1 readthrough)
- MACF1 (microtubule actin crosslinking factor 1)
- CRYBG3 (crystallin beta-gamma domain containing 3)
- MGAT5 (alpha-1,6-mannosylglycoprotein 6-beta-N-acetylglucosaminyltransferase)
- HEG1 (heart development protein with EGF like domains 1)
- GSK3B (glycogen synthase kinase 3 beta)
- PTPN14 (protein tyrosine phosphatase non-receptor type 14)
- PDLIM5 (PDZ and LIM domain 5)
- EFNA5 (ephrin A5)
- SLC12A8 (solute carrier family 12 member 8)
- LIMCH1 (LIM and calponin homology domains 1)
- IMMP2L (inner mitochondrial membrane peptidase subunit 2)
- TANC2 (tetratricopeptide repeat, ankyrin repeat and coiled-coil containing 2)
- PLSCR1 (phospholipid scramblase 1)
- YEATS2 (YEATS domain containing 2)
- MSN (moesin)
- PBX3 (PBX homeobox 3)
- PLEC (plectin)
- CEP250 (centrosomal protein 250)
- VEGFC (vascular endothelial growth factor C)
- AKT3 (AKT serine/threonine kinase 3)
- SETX (senataxin)
- UBA6 (ubiquitin like modifier activating enzyme 6)
- POLA1 (DNA polymerase alpha 1, catalytic subunit)
- ZNF432 (zinc finger protein 432)
- PODXL (podocalyxin like)
- COL7A1 (collagen type VII alpha 1 chain)
- LRMDA (leucine rich melanocyte differentiation associated)
- FER (FER tyrosine kinase)
- CDC42BPA (CDC42 binding protein kinase alpha)
- TNIK (TRAF2 and NCK interacting kinase)
- KDM4C (lysine demethylase 4C)
- TBC1D5 (TBC1 domain family member 5)
- HIVEP1 (HIVEP zinc finger 1)
- HIVEP3 (HIVEP zinc finger 3)
- JARID2 (jumonji and AT-rich interaction domain containing 2)
- FAT1 (FAT atypical cadherin 1)
- RAPH1 (Ras association (RalGDS/AF-6) and pleckstrin homology domains 1)
- NEK7 (NIMA related kinase 7)
- PTK2 (protein tyrosine kinase 2)
- SIPA1L3 (signal induced proliferation associated 1 like 3)
- EXT1 (exostosin glycosyltransferase 1)

Decreased expression (100):
FTL, HLA-B, MT2A, GAPDH, B2M, HSPA5, HSP90B1, PTMA, DEK, TMSB10, MARCKS, UGCG, TPT1, MT1X, NDRG1, RPL35A, HSP90AA1, RPS6, VIM, HLA-A, SERPINE1, NUCKS1, ADM, FTH1, RPLP2,
YWHAB, GNAS, RPL12, ARL6IP1, IFI6, RPL23, CTSD, CALR, ACTG1, ENO1, S100A10, TMSB4X, BASP1, KPNB1, RPS8, GOLGA4, ZFP36L1, RPS13, NAP1L1, RPL37, EIF1, IFITM3, PGK1, RPL11, S100A6,
CAVIN1, PFN1, HMGB1, LOC112694756, RPLP1, RPS3, HSP90AB1, SF3B2, NOP58, RAD21, PABPC1, HLA-E, RPL26, MYL12B, CXCL8, WSB1, RPS19, RPL27A, CALM1, CALM2, LDHA, RPL34, TPI1, HSPD1, LMNA,
TAF1D, TXNRD1, RBM39, IER3, RPL31, RPL32, FAM162A, RPL19, LMAN1, AKAP12, HMGB2, MORF4L2, VDAC1, ANKRD10, RPL8, TUBB, RPL35, PSMA7, RPS21, RPS24, SEPTIN7, RPL30, TOP2A, RPL5, TPM4

Gene set: Balsalazide (sodium hydrate)_J82
Balsalazide (sodium hydrate) perturbation in J82 cell line (Tahoe Therapeutics)
